Organism: Homo sapiens
Source: Enrichr library Disease Perturbations from GEO
Set type: genes differentially expressed in disease samples or models against controls
Resource: http://www.ncbi.nlm.nih.gov/geo/

Up-regulated or higher (317):
AAMDC, ACAA2, ACKR1, ACKR3, ADAMTSL2, ADM, AEBP1, AHCY, AIF1, ALOX5AP, ALPL, AMD1, AMY1A, ANGPTL4, ANKRD37, ANKRD6, ANXA1, APBB1IP, APLNR, APOC1, ARHGEF25, ARID5B, ARPC3, ARRDC2, BACE1,
BAG3, BAMBI, BCAP29, BCHE, BHLHE22, BORCS7, BTG1, C12orf76, C17orf75, C1QB, C1QC, CA8, CACHD1, CADM1, CALD1, CALU, CARHSP1, CBFB, CCDC50, CCDC90B, CCSAP, CD14, CD24, CD44, CD74,
CD99, CDK2AP2, CDKN1A, CEBPD, CHSY1, CKS2, CLEC4GP1, CLIC1, CMTM7, CNPY3, COL20A1, COMMD2, COMMD6, CPEB4, CPLX3, CPNE3, CPNE6, CPVL, CREB1, CREG1, CRIPT, CRYZ, CSAD, CSF1R, CUX1,
CX3CR1, CXCL16, CYBA, DDIT4, DEPP1, DERL1, DESI1, DFFA, DGKB, DIXDC1, DLG2, DLL3, DNAJA1, DNAJB1, DNAJB14, DNAJB4, DNAJC15, DOCK9, DPYSL3, DTNA, DUSP14, DUSP18, DUSP23, EEF1G, ELK1,
ENSA, EXO5, FABP7, FAIM, FAM181B, FBLN2, FCGBP, FOXO4, FRRS1L, FTH1P3, GABRA2, GADD45B, GADD45G, GFAP, GLDC, GNA13, GNG2, GPR68, GPR83, H1-2, H2AC18, H2AC20, H2AC25, H2BC12, H2BC21,
H2BC5, HACD1, HAVCR2, HCST, HES4, HEY2, HLA-DMA, HLA-DMB, HLA-DPA1, HLA-DRA, HSPA1A, HSPB1, HSPE1, IFRD1, IGFBP5, ISG20L2, ISOC1, ITGB2, JADE3, JUN, KANK1, KCNG1, KCNJ16, KCNN3, KCTD10,
KIF21B, KLF15, KLHL2, KMT5A, KRCC1, LCP1, LRATD2, LRP1B, LRRN1, LY96, LYN, MANF, MCL1, MDK, ME1, MMD, MN1, MXD1, MYO3B, NADK2, NARS2, NBPF9, NCAM2, NCAPD2, NECTIN3,
NFIL3, NFKBIZ, NIBAN2, NKAIN2, NKAIN4, NQO1, NR1D2, NR4A2, NUDT5, OLR1, OSBPL11, OTUD6B, P4HA1, PABPC1, PARP8, PDGFRA, PELI1, PHACTR2, PHLDA1, PICALM, PID1, PIGP, PLAAT4, PLCD3, PLOD1,
PLOD3, PLPPR4, PLXDC2, PNP, POLE4, PRDX4, PRKAB2, PRKAR1A, PRRG4, PTGES3, PTPRR, PTPRZ1, PTTG1IP, PXMP2, RAB23, RAB5A, RALGDS, RAP1B, RAP1GDS1, RAPGEF4, RASSF6, RBM12B, RGS10, RGS2, RHNO1,
RHPN2, RIPK2, RN7SK, ROM1, RORA, RPL12, RPL17, RPL21, RPL23AP7, RPL26, RPL9, RPRM, RPS15A, RPS2, RPS23, RRAGD, RRP15, RRP7A, RSPO3, RYBP, RYR3, S100A10, SBF2, SCCPDH, SERPINA3,
SERTAD1, SERTAD2, SFMBT2, SFT2D1, SH2B3, SH3BGRL3, SH3BP4, SH3GLB1, SLC2A12, SLC2A5, SLC39A6, SLC7A5P1, SLF1, SLN, SMC4, SNPH, SOD2, SOWAHA, SOX4, SPAG16, SPARC, SRGN, SUGT1, TAGLN2, TBC1D23,
TCEA1, TCEA3, TCFL5, TEK, TENM3, TFG, TGM2, TIAM1, TIMM10, TMED10, TMED10P1, TMED9, TMEM116, TMEM158, TMEM167A, TPM3, TRIM24, TSHZ1, TXNIP, TYROBP, UCHL3, UNG, USP37, USP46, UXT,
VAMP8, VCAN, VHL, WAS, WDR41, YBX1, YBX3, YPEL1, ZBED8, ZFP36, ZFP36L1, ZFR, ZHX2, ZMIZ1, ZNF274, ZNF277, ZNF521

Down-regulated or lower (283):
FSHB, CCDC25, AHI1, NEFH, SHD, MYOZ3, ADCYAP1, CALY, RELL2, CADPS, ANKRD29, KCTD9, CKMT1A, RGS12, LGALS1, SUPT16H, ZYX, MIGA2, GLS2, MPP1, ZNF385D, NPIPA1, NSF, HACL1, DDX24,
TF, LSS, KIFC2, GPRASP2, MAG, CHGA, VIP, PPARGC1A, PPP3CA, VAMP1, TMEM91, PLEKHH1, CNNM1, TESC, CEND1, PLLP, CCN2, LUZP1, GABRD, CIRBP, SAMM50, ACTR1B, NME5, CCZ1B, SERTAD4,
CPLX2, ILRUN, RIMS3, CORO7, SCN1B, CPLX1, RNF38, GARS1, CYB5R2, COL9A2, SLC1A2, LIAT1, CD34, SLC9A1, COLEC11, PCNT, FAM43B, UBASH3B, INPP5E, DHRS11, FNDC4, MYOM2, RBFOX1, RNF31, PELI3,
KIT, PANX2, SYT13, NEFL, STAC2, NNAT, NCALD, TARBP1, IQSEC1, BRD9, FRMPD4, COPG1, SCN4B, STK36, CERCAM, HARS1, GAD1, ANK1, SLC6A17, ZNF365, NUAK1, UBL4A, TM7SF2, CNDP1, KYAT3,
RPS4Y1, SGSH, GSG1L, JADE1, SPOCK2, VGF, NAPB, NAP1L5, CADPS2, MEG3, FGFR3, PRODH, SCN1A, PCNX2, UQCRC1, ASB13, FAM234B, GPAT3, DAPK3, LPL, PRKRIP1, PNKD, SMYD2, ATP6V1C1, SLC32A1,
ABTB1, SLC25A12, ATP2B2, SLC25A18, MX1, SH3BGRL2, PAQR8, CBARP, ADARB2, GPCPD1, INA, GSTT1, ASPSCR1, PHKG2, FIBP, SLC18B1, SNAPC4, ARAP3, RCAN2, ZBTB16, RGS7, FAIM2, RGS4, TPM2, FAAH,
CSRP1, KLF2, SNORC, NMNAT2, PFKP, GPIHBP1, LGI3, CACNG2, KCNB1, ACTA2, OLA1, SCAMP5, GABRA1, RHBDL3, VWF, RNF157, CCDC184, PER2, ZSWIM4, ICA1, KLHL28, CBS, NEFM, CTIF, LIN7B,
SLC1A3, DGCR2, VPS18, PVALB, PNPLA7, SCG2, ZNF385B, COBLL1, DIRAS1, DCLK1, ARFGAP1, BMS1, NOXA1, FASN, SF1, DUSP1, SLC7A8, MYG1, ATP6V1B2, AHCYL1, ALDH1A3, CHGB, POFUT4, ARL4C, PKD1,
TOX2, RAB37, DNAH1, BSCL2, TYMSOS, IFI27, RYR2, FGF9, KDM5D, PLBD2, TMTC4, ATP6AP1L, KIAA0513, CCDC136, ELAVL4, ABCB9, OVGP1, CORO6, BHLHE40, HES6, VSNL1, ENO2, MRPL2, ENTPD3, PNMA6A,
EPHB6, ABLIM2, FAM216A, PNMA3, GPX3, OPALIN, MFF, PTK2B, CCDC69, NSG1, TAGLN, CDS1, RGMB, SLC29A1, ELMO1, PARP3, CYP2E1, KCNAB1, OGDHL, GOLGA8B, ATP1A3, IPCEF1, GSK3B, GAD2, ATP1B1,
VAV3, NAA80, SNCB, FADS1, PENK, SRRM4, RARA, SPRY4, FOCAD, PCP4, PPME1, STAMBPL1, SVOP, ATP1A1, RAPGEF6, GJB6, GFRA2, MYH11, FBLN7, MYL5, HAPLN4, TMEM25, HHATL, COX7A1, TM4SF18,
SLC7A10, GLDN, CABP1, TRIL, AMY2B, ABCC8, ATG16L1, NLGN4Y

Gene list: autism spectrum disorder DOID-0060041 human GSE28521 sample 1041
Study: GSE28521
